Organism: Homo sapiens
Source: Harmonizome dataset LINCS L1000 CMAP Signatures of Differentially Expressed Genes for Small Molecules
Set type: small molecule perturbation
Association: gene-small molecule associations by differential expression of gene following small molecule perturbation
Measurement: gene expression by L1000 assay

Increased expression (98):
MTHFD2, MAP7, KCNJ2, PMAIP1, TARS1, ZNF395, EIF1AY, CXADR, IKZF1, TSC22D3, PCNA, MAP1LC3B, SPINK2, SEL1L3, PLOD2, SLC16A3, GLRX, IGKV4-1, IGFBP5, CDKN1A, IGFBP2, FRY, STC2, DDX3Y, ALDOA,
IER5, HSPA13, LOX, HILPDA, PFKFB3, H2BC8, ATF4, HNRNPD, ADM, DNAJB9, CHIC2, ASS1, BNIP3, IFRD1, SHMT2, RIOK3, PGK1, PCK2, 1060P11.3, INSIG2, HERPUD1, AK4, SST, ACKR3, PHGDH,
HK2, CA2, EGLN3, DLK1, TOB1, KDM3A, HMOX1, DCUN1D4, CD55, WSB1, TRIB3, ZNF274, DDIT4, BTG2, TMEM45A, COXFA4L2, SLC2A3, ORC1, XBP1, CEBPG, RNMT, KLF10, HECA, DDIT3, PSPH,
TNFSF4, DAP, VEGFA, ISYNA1, ATF3, ARHGAP29, TMEM131, CD40, BHLHE40, MXI1, CCND2, SLC38A2, PLAGL1, SUCO, PGM1, P4HA1, TXNIP, BNIP3L, ASNS, SLC1A4, SLC38A1, NDRG1, PROM1

Decreased expression (63):
- IGFBP4 (insulin like growth factor binding protein 4)
- CX3CR1 (C-X3-C motif chemokine receptor 1)
- CDCA3 (cell division cycle associated 3)
- CCNB1 (cyclin B1)
- DKK1 (dickkopf Wnt signaling pathway inhibitor 1)
- RGS13 (regulator of G protein signaling 13)
- COL3A1 (collagen type III alpha 1 chain)
- KIF20A (kinesin family member 20A)
- CCND1 (cyclin D1)
- ISLR (immunoglobulin superfamily containing leucine rich repeat)
- HOXA10 (homeobox A10)
- S100A2 (S100 calcium binding protein A2)
- PBK (PDZ binding kinase)
- CBR3 (carbonyl reductase 3)
- MGP (matrix Gla protein)
- NRG1 (neuregulin 1)
- FZD7 (frizzled class receptor 7)
- GABRP (gamma-aminobutyric acid type A receptor subunit pi)
- PRKCA (protein kinase C alpha)
- CDH2 (cadherin 2)
- CLEC2B (C-type lectin domain family 2 member B)
- TBC1D4 (TBC1 domain family member 4)
- ZCCHC24 (zinc finger CCHC-type containing 24)
- COL5A2 (collagen type V alpha 2 chain)
- CYP1B1 (cytochrome P450 family 1 subfamily B member 1)
- TUBB6 (tubulin beta 6 class V)
- GAS1 (growth arrest specific 1)
- DSP (desmoplakin)
- FBLN1 (fibulin 1)
- CFLAR (CASP8 and FADD like apoptosis regulator)
- NRIP3 (nuclear receptor interacting protein 3)
- PVALB (parvalbumin)
- MAFB (MAF bZIP transcription factor B)
- DIMT1 (DIM1 rRNA methyltransferase and ribosome maturation factor)
- CCNF (cyclin F)
- CCL5 (C-C motif chemokine ligand 5)
- ATP6V0E2 (ATPase H+ transporting V0 subunit e2)
- TGFBR2 (transforming growth factor beta receptor 2)
- SLIT2 (slit guidance ligand 2)
- SLC26A2 (solute carrier family 26 member 2)
- PLK1 (polo like kinase 1)
- DLGAP5 (DLG associated protein 5)
- HOXA5 (homeobox A5)
- LEF1 (lymphoid enhancer binding factor 1)
- EMP1 (epithelial membrane protein 1)
- MLEC (malectin)
- AURKA (aurora kinase A)
- KRT7 (keratin 7)
- NR2F2 (nuclear receptor subfamily 2 group F member 2)
- AURKB (aurora kinase B)
- ZW10 (zw10 kinetochore protein)
- POSTN (periostin)
- IGF1 (insulin like growth factor 1)
- HAS2 (hyaluronan synthase 2)
- HOXC6 (homeobox C6)
- GPX2 (glutathione peroxidase 2)
- ID4 (inhibitor of DNA binding 4)
- TPX2 (TPX2 microtubule nucleation factor)
- PIK3R1 (phosphoinositide-3-kinase regulatory subunit 1)
- TNC (tenascin C)
- MMP7 (matrix metallopeptidase 7)
- PODXL (podocalyxin like)
- LUM (lumican)

Gene list: BRD-K44432556_-666_HA1E_6.0_h_10.0_um
